epidermalgrowthfactor GSE57547 mcf7:177
Homo sapiens, Enrichr library MCF7 Perturbations from GEO

Study: GSE57547
Set type: genes differentially expressed in MCF7 cells after a perturbation
Resource: http://www.ncbi.nlm.nih.gov/geo/

Up-regulated or higher (366):
ACP6, ACTB, ACTG1, ACTN1, ACTN4, ACTR3, ADRM1, AMD1, ANXA2, APPBP2, AQP3, ARC, AREG, ARF4, ARF6, ARHGAP12, ARL6IP1, ARL8B, ATP1B1, ATP9A, AVPI1, AZIN1, BAG3, BAMBI, BASP1,
BHLHE40, BLNK, BUB3, BZW1, CACNG4, CAP1, CAPN8, CBX4, CCDC6, CCND1, CCT2, CD164, CD24, CDH1, CDK2AP1, CDKN1A, CEBPB, CELSR2, CFL1, CHSY1, CIB1, CKS2, CLDN3, CLDN4, CLDN7,
CLU, CNIH1, CORO1C, COX8A, CPEB2, CPNE3, CRABP2, CSDE1, CSRP1, CTSD, CTSV, CXCR4, CYC1, DCTPP1, DDX21, DDX3X, DDX5, DEK, DHCR7, DHX15, DIABLO, DKC1, DKK1, DNAJB1, DNMBP,
DPM1, DSP, DUSP4, DUSP5, EDN1, EEF1A1, EEF1A1P9, EEF1A2, EEIG2, EGR1, EGR2, EGR3, EGR4, EIF1, EIF2D, EIF3A, EIF4A1, EIF4A3, EIF4G2, EIF4H, ENC1, ENO1, EPCAM, EPHA2, ERRFI1,
ETF1, EZR, F2RL1, FADD, FHL2, FLNA, FOS, FOSL1, FTH1P5, G6PD, GADD45A, GDF15, GEM, GLO1, GNA13, GNB1, GNPNAT1, GOLPH3, GPR87, GPRC5A, GSKIP, H2BC12L, H3-3B, HES4, HIF1A,
HMGA1, HMGCR, HMGN1, HNRNPA0, HNRNPAB, HNRNPK, HOMER1, HSP90AB1, HSPA8, HSPH1, ID1, IDI1, IER2, IER3, IER5, IER5L, IGF1R, ILF2, INSIG1, IRF2BPL, IRS1, ISOC1, ITGA2, ITGAV, ITGB6,
JUNB, JUND, JUP, KDM5B, KDM6B, KLF10, KLF4, KLF6, KPNA2, KRT8, KRT80, KRT81, LAPTM4A, LASP1, LDLR, LIF, LINC00520, LOC100288985, LOC100505937, LOC100509764, LONRF2, LRATD2, LRRC8A, LSR, LUZP6,
LXN, LYPD3, MAFF, MAFK, MAL2, MAP1LC3B, MAP3K1, MAPK1IP1L, MAPK6, MARCKSL1, MAT2A, MBTPS1, MCL1, MED13, METRNL, MGLL, MIF, MIR21, MIR22HG, MIR4435-2HG, MREG, MRFAP1, MRPL49, MRPS34, MSMO1,
MTCH1, MYADM, MYH9, MYL12B, NAB2, NBPF11, NDEL1, NHERF1, NMD3, NME1, NME7, NOL11, NORAD, NPTN, NR4A1, NR4A3, NRAS, NXT1, OAZ1, ODC1, OS9, OXTR, P4HB, PALLD, PANK3,
PARD6B, PCBP1, PDCD10, PEDS1, PFN1, PFN2, PHF13, PHLDA1, PHLDA2, PIM3, PITPNB, PKM, PLK2, PMEPA1, POLE3, POM121C, PPIF, PPP1R15B, PPP4C, PRDX1, PRICKLE2, PRKAR1A, PRMT6, PRR13, PSMB6,
PSMD12, PTBP1, PTGES3, PTP4A1, PTRH2, PTTG1IP, R3HDM4, RAB10, RAB6C, RAD23B, RAP1B, RARS1, RASD1, RBMS1, RCC2, RHOB, RND3, RNF114, RNF139, RNPS1, RPL18AP3, RPL26, RPL39, RPLP0P6, RPS6KB1,
RTN4, S100A10, S100A11, S100A16, SCD, SDC4, SEMA3C, SEMA4C, SEPHS2, SERINC5, SERPINA3, SERTAD1, SETP4, SF3B4, SFN, SHISA2, SLC12A2, SLC12A7, SLC1A5, SLC25A3, SLC25A32, SLC25A5, SLC25A6, SLC38A2, SLC39A6,
SLC4A2, SMIM15, SMIM26, SMNDC1, SNRPB, SOWAHC, SOX9, SPATA2L, SPRED2, SRM, SRSF2, SSR2, STAU1, STC1, STK24, SUCO, SYNGR2, SYTL2, TAF7, TFF1, TFRC, THBS1, TLNRD1, TMED2, TMSB4X,
TMX1, TNFRSF11B, TNFRSF12A, TNFRSF21, TOB1, TOMM20, TOP1, TPD52L2, TRA2B, TRIB1, TRIB2, TRIM37, TSPAN13, TUBB, TUBB3, TUBB4B, TUBB6, TUFT1, TXNDC5, UBC, UBE2C, UBE2NL, UBL3, UGCG, UGDH,
UQCRFS1, USP32P2, VCL, VMP1, WDR47, YTHDF1, YWHAG, YWHAQ, YWHAZ, ZC3H12A, ZDHHC20, ZDHHC7, ZFP36, ZFP36L2, ZSWIM6, ZYX

Down-regulated or lower (234):
CTDSP1 RPL22 LAMA5 AP1G2 RPL19 RPS21 BCAS2 RGL2 PSME2 TIMP1 UBA52 RPL31 COX6C ACADVL UFC1 TOMM7 H2AZ1 NDUFS5 RPS17 ERBB3 KIFC2 SDHAP1 LOC100131564 MT-ND2 PIGP
RPL41 RPL4 LLGL2 TMEM258 SAPCD2 SULF2 PKD1P1 SPAG5 MDH2 PI4KAP1 HILPDA CTSA ENOSF1 UBB SPPL2A KLHDC2 CDK5RAP3 RPL12 LOC399491 RPL17 ATP5MK TALDO1 TATDN1 LOC100507625 RPS3A
NACA4P SLC35E2B TCEAL4 PARK7 PCLAF RPL36AL NOP53 RPL32 RPL11 TPBG RPL36A MRPL33 NACA FAM50A ANKRD36B MYO5C SRP14 RPL21 RPS5 DBI C6orf141 THOC7 MT-ND3 MSMB HSPB1
ZCRB1 NPIPA1 RPL23A PSMC5 TMEM106C EVL BCAS3 NSA2 SPINT2 PFDN5 PSRC1 UQCRH NDUFB9 MT-CO1 PILRB RPL13A NDUFB11 FTX H2BC5 FAM217B LSM3 NFKBIA LOC645722 NSMCE1 PRR11
MRPS21 NBPF14 PSME1 VAMP8 RPL24 NME4 RPL30 NBPF15 NEDD8 SNHG6 TFF3 PIAS3 GABARAP HNRNPA3 ISCU CUTA SNRPD3 H3P6 SULT1A4 RASEF DNAJC1 SAC3D1 SHISA5 RPS23 GLA
WASH3P KRT18 SRSF9 EFHD1 STRA13 ARMCX6 WASH2P RPL14 RPS20 PTMA ERP29 NPIPB5 ATP6V1F POLR2J TSTD1 APEX1 BAG6 NDUFC1 PSMA1 ZNF721 MRPS24 ZNF91 POP7 MCUR1 ABCA5
MRPL40 RPS7 DDX39B EEF1D HACD3 BPTF CNPY2 TMSB10 CEP15 EIF3H PSMD14 NUCB2 PDZD11 GABARAPL2 RPS12 WASHC2C COX7C TMA7 RPL3 EDF1 RPL34 DBNDD1 RPL27A MT-CO2 IFITM2
ATP5ME EEF2 CMBL RPS18 NBPF10 LETMD1 INTS8 NDUFB1 PTTG1 RPL37A MZT2A PTPRO OST4 RPS27 BCAP31 HNRNPA2B1 TXNIP RPS4X H2BC12 PPDPF TBCA BOLA2B RPN2 DYNC2I2 ANP32B
MRPL53 NDUFB10 NME1-NME2 PRR15L EIF3L GNAS BANF1 RPS15 MT-CO3 MCCC1 RMI2 FAU NDUFA1 PSMA7 SNHG19 APOD YPEL3 SGCG COX7B RPL9 RPS24 PMS2P9 HEATR6 CCNL2 AUP1
F8A1 SDHA ATP5PF MLPH MT-ATP6 RPL13AP6 BACC1 H2BC8 SH3BGRL
